Gene set: Analyzed Throughput Lymphocytic Specimens GSE70830 1
Species: Homo sapiens
Database: Enrichr library RNAseq Automatic GEO Signatures Human
Study: GSE70830
Set type: genes differentially expressed between conditions of a GEO RNA-seq study

Up-regulated or higher (250):
MRPL49, BORCS6, KCNJ11, SEC23B, FANCF, TRDC, UBE2B, CTNNA1, HNRNPF, TDP1, MRPL17, VEZF1, ZNF689, PPP1R3D, CSNK1A1, COPS4, TMEM50A, RAB10, GBP2, KCTD11, LIMS1, TXLNA, PEX12, ALAS1, MGAT2,
RBM8A, DNAJA1, CLTA, BLOC1S5, TAX1BP1, HCCS, SLC39A1, TOPORS, MORF4L1, PHAX, NFE2L2, CAPRIN1, YTHDF2, MBP, SLBP, PGRMC1, CD5, EMC6, TMED7, CD63, PLXND1, FAM168B, TVP23B, OGDH, RPA1,
CRKL, ANXA5, TUBG1, ELAVL1, IL2RB, RP11-343C2.9, ABHD4, ZBTB42, STARD7, GDE1, MAN1A1, SF3A3, CTR9, RNF181, ZNF134, SLC30A1, MFAP1, HSP90AA1, MAGED2, AZIN1, EIF5B, RPN1, PRDX3, ARCN1, KDELR1,
UBTD2, HIVEP1, LPIN2, RRAGA, EIF4A3, PDCD7, TMEM102, C11orf98, SMARCA5, SQSTM1, IL10RA, BAZ1B, C11orf68, SRGN, PTGES3, TUBA4A, TRIM8, SELENOT, MEX3D, DDB1, CREBL2, PIM1, DNAJA2, AAR2, WDR44,
TOP1, GNPDA1, KEAP1, PAIP2, TSN, PARG, VCP, PLEKHF1, FADD, SDF2, TP53RK, XKR8, MAPK6, TMED10, DNAAF2, LAX1, DYNC1I2, ARL6IP5, PCNA, BBS12, SPRYD3, BMF, ARFGEF1, C14orf119, CERS2,
CCDC28A, LITAF, LAPTM4A, ZBTB6, CUL3, EOGT, ATP1B3, ATP2B4, CANT1, YIPF5, H2AZ2, TOX4, HSPA8, KPNB1, TMEM60, TM2D2, WDR82, EID2, SUPT16H, MRFAP1L1, SNRNP40, SMG8, SERINC1, C6orf62, SNAPIN,
CCDC47, GORASP2, FAM222B, PIK3CB, NDFIP1, MAT2B, TRAC, TRIB1, GNS, NUP50, PHF23, SMIM15, PLPBP, STIP1, UTP3, WHRN, DOLK, METTL13, BRF2, HNRNPH2, SRPRB, SPOCK2, COPA, DNAJC5, CYFIP1,
ARL8B, PTPN7, CDC42SE2, RFC1, SLC45A4, ZNF574, ACAA2, PRMT6, EHD4, UBE2L3, RALBP1, GAB2, KCTD5, PRDX1, TMEM35B, SELENOS, ANXA7, CCR7, STT3A, YWHAE, RTN3, PPP1R8, ZBTB9, AHSA1, ID3,
PRKAR1A, ATP6V1E1, SRP68, DYNLL1, HPS6, MIEF1, TMEM127, ATP5MF-PTCD1, INTS5, MCMBP, HSPA9, CALM2, SEPHS2, LTAP1, MRPL15, HMOX1, IMMT, POLD3, PBXIP1, MKKS, PJA2, PYGO2, RIT1, PELO, ST6GALNAC6,
PSMB5, API5, ZMAT2, RAB7A, PARP4, ELP3, CANX, GOLPH3, MED8, PPP2R5C, KDELR2, ZNF410, RPA2, FHL3, SURF4, SLC71A2, RP11-468E2.1, ADO, CTSB, ARL6IP1, VOPP1, S100A11, PTPN12, LAMTOR3, PPP2CA

Down-regulated or lower (250):
FGF13 RP11-226E21.4 IGHV2-70 NRIP2 CCSER1 FFAR1 PHB1P6 HAPSTR1 COL19A1 IGKV1D-39 COL9A1 ZNF90P1 ENAM MYH11 LASP1NB CR1 CRIPAK RPH3A IGHV3-23 RP1-179N16.3 ZNF814 CDKL5 SCN3A IGHV2-26 GPR75
SETP9 MYORG CDCA4P1 SLC15A2 IGKV1D-8 IGLV1-36 IGLV5-37 PPFIBP1 MACC1 ATP5PDP4 RP11-631M21.7 AC093162.5 AP4B1 RP11-274B21.1 KCNJ1 ANGPTL1 PPP1R14A IGLV5-45 ZNF70 ARG1 RAB11FIP1P1 MTND4P15 IGHV6-1 CA5A ZGRF1
NOTCH2NLA GAPDHP42 ASB14 GALNT10 IGHV1-3 DNAJB13 THRB GPC4 IGKV1-27 TEX9 RP11-114M5.1 ASH2LP1 RPL9P29 IGHV3-15 CD1A IGKV2-26 DBNL HMGB3P14 SLC38A11 SMAGP HMBOX1 SYN3 AHNAK2 IGKV3-15 IGLV1-47
IGLV1-40 DDX50P1 AC141272.1 RBFOX3 AC006042.8 LIX1 GPR137C AC233755.2 NDUFAF6 ERVW-1 RP11-383F6.1 ENAH IGHV3-73 FBLN2 SCPEP1 DIS3L2 PRKCG RP11-30L15.4 PRUNE2 DPRXP4 IGKV1-5 IGKV2D-40 ZNF618 OCLM MOB3B
IGLV4-3 NME9 IGHV3-49 SLC5A9 IGKV1-37 TBC1D10C MYC IGLV2-14 CLDN20 CUBN IGKV2-24 UBE2G2 TEX21P RP11-34E5.4 ETFBKMT GCNT1 LOXL4 STK33 RP11-693N9.2 ELF3 OSMR PSMD10P1 SFXN2 IGHV3-53 PHYKPL
IGHV3-20 IGHV3-72 DNAH8 PCSK7 LAMB1 MUC16 GALNTL6 SEMA6A IGHV4-4 SECISBP2 IGHV1-58 C1orf115 P2RX5-TAX1BP3 MDM4 SPATA6 TPST1 PDE6C IGKV1-16 IGHV3-11 IGLV3-10 TTC34 IGLV3-27 PTTG2 ADD2 FBXO40
FNDC9 RIMKLBP2 IGKV5-2 IGLV3-25 SNX22 ATP5MC2P3 EMC3-AS1 TATDN2P2 MYRIP CCDC200 ADARB1 VAV3 IGKV6D-21 DPF3 DACT3 AC136352.3 MME IGHV4-55 FAM13A TRDMT1 DDX18P1 RP11-271C24.3 RPS19P6 IGLV7-43 CTD-2509G16.3
RPL7AP10 IGHV1OR16-1 SYNPO EBLN2 IGLV3-16 RPAIN TNR INO80D OR7E7P ZNF133 ZBTB37 LDHAP2 SLC22A7 TP53INP1 UVSSA HTN1 DOK7 CORO2B IGLV3-19 IGHV1-24 OR52U1P CCDC85C UACA LYPD6B IGHV5-51
RP11-315D16.2 CA5B IGHV3-43 KMO IGHV2-5 KRT8P33 RP11-504P24.3 BBIP1 LCN12 IGLV4-69 GCSAM IGKV1-17 AC156455.2 IGHV3-7 SLC45A3 IGHV4-34 ZBTB8B IGKV1-33 RP11-631M6.3 ZNF587B GNG3 AMD1P4 ACTG1P3 PRMT1P1 PARM1
CCR9 AC004893.10 IGKV2D-26 KCNIP2 RP11-386I23.1 CTD-2010I16.1 IGLVI-70 CARINH IGLV10-54 IGKV6-21 TRIM38 IGLV2-23 PHB1P9 DNAAF1 MTARC2 SLC27A5 RUFY3 TRIM58 ZNF460 IGKV1-39 IGLV7-46 CENPUP2 IGLV8-61 SLC25A37 PTPRK
